Organism: Homo sapiens
Source: Harmonizome dataset CMAP Signatures of Differentially Expressed Genes for Small Molecules
Set type: small molecule perturbation
Association: gene-small molecule associations by differential expression of gene following small molecule perturbation
Measurement: gene expression by microarray

Increased expression (99):
A1CF ACSM3 ACVR1B ALDOAP2 ANP32A-IT1 APBA1 APLP2 ATAT1 ATP9B BEND5 BLTP1 CDH6 CFLAR CHM CHRNA6 CHRNB3 CHST5 CLTCL1 COL3A1 COL4A6 CRTC1 CST1 CST4 DDR1-DT DGKE
EBF2 EGOT EML2 EPHA5 ERAP1 ETV1 FN1 GAL3ST4 HEG1 HGF HIPK3 HLA-DMA HNRNPDL HTR7 IFT70A IL15 INO80D KAT5 KCNMB1 LDHC LGALS8 LIMCH1 MINDY1 MME MORC2
NPY OAZ3 P2RY11 PACRG PDE11A PDGFA PDLIM3 PHYHIP PITX2 PLN PLXDC1 PLXNA2 PPP1R14D PRELID3A PRSS12 PTPRR QTMAN RHAG RHOBTB3 RIBC2 RIOK3 RPS6KB1 RUNX1 RYK S1PR1
SAFB SDF4 SEC14L5 SERPINI2 SLC16A7 SLC24A1 SMG1 SOS2 SPRYD7 ST3GAL4 THBD TMEFF1 TNFSF4 TPM1 TSPAN8 TTC12 VAMP4 VGF VIPR2 VNN1 VPS50 ZBTB18 ZNF573 ZNF695

Decreased expression (94):
ABCG2, ACBD4, ACTA1, AGMAT, ALOX12, ALOX12P2, ALOX15B, ARHGAP22, ARHGEF26, ARID3A, ARPIN, BCL11B, BST1, C14orf93, CA9, CDKL1, CGA, CHI3L2, CLDN17, CORO1A, CPNE7, DNAH7, DNAJA4, EFNB1, FARP2,
FBXL7, FGF23, FGF3, FKBP10, FRMPD1, FSD1, GCHFR, GIT1, GNL3LP1, GREB1L, GRM4, GUCY1A2, H3C11, HDAC7, HHAT, HOXC4, HSD17B8, HSPB6, IFIT3, IGLL1, IL12RB1, IL2, ITGAL, KCNE2, KCTD17,
KMT5A, KRT31, LINC00472, LRRTM2, MAP3K7CL, MBL1P, MMP10, MYL11, MYL5, NDRG4, NIPAL2, NME5, NOTCH4, NXPH4, ONECUT2, PAIP2B, PAQR5, PAX9, PIP, PKD1L1-AS1, PLAG1, PLD3, POLL, PSORS1C1, REM1,
RNF125, RNF126P1, SARS2, SCN10A, SLC20A2, SLC22A14, SLC6A9, SLN, SMR3A, STAB2, STIM1, TFAP4, TNFRSF8, WFDC2, ZNF280A, ZNF358, ZNF528, ZNF747, ZXDB

Set: chlorogenic acid-4024
